# LJP007 HEPG2 24H-NVP-TAE226-10

Organism: Homo sapiens
Source: Enrichr library LINCS L1000 Chem Pert
Set type: genes differentially expressed after treatment with a drug or compound
Resource: https://clue.io/

Up-regulated or higher (81):
PDZK1IP1, CFB, COCH, SHMT2, GZMH, NCOA2, PLXNC1, UGT2B28, ADH1B, SMPDL3A, MYO10, ERBB3, CCL5, DNAJC12, CCNB1IP1, GDPD5, SULT1A1, AKR1C3, ABAT, CACNA1A, APOLD1, PCK1, CHST15, RPL31, SLC67A1,
GZMA, AKR1B10, LSP1, NR1D2, NRN1, TF, PTN, PCK2, PLPP2, PDCD4, EFS, COPA, LUM, MDK, TMT1A, TWF2, TNS3, PSAT1, DDIT4, PLCB1, CXCL12, PTGDS, MTHFD2, TPP1, WFDC2,
HADHA, BDH1, PIK3R1, PDZK1, CHN2, RBKS, NEDD9, CTSD, TPD52, CD8A, RNF144A, PHGDH, CLNS1A, PDLIM1, MXRA5, PON3, SLC7A1, ACOX2, PPP1R16B, GRIA2, HERPUD1, HGD, NIPSNAP1, SLC26A2, RPS27L,
FEZ2, DDB2, APOE, JCHAIN, HSD17B11, FGG

Down-regulated or lower (72):
ABLIM1, ALDH1A3, ANXA1, AREG, BIRC5, CCNA2, CD9, CDC20, CDC25A, CDK1, CETN2, CLC, DDX3Y, DKK1, DNAJA1, EFEMP1, EIF1AY, ENC1, EREG, F3, GINS1, GINS2, GPRC5A, H1-2, H2AX,
H2BC8, HMGCS1, IER3, IFITM3, JPT1, KLK10, LMO4, ME2, MELK, NAV3, NR2F2, NSDHL, NUP85, ODC1, PEG3, PGAM1, PHLDA2, PMAIP1, PNP, POLE2, PTHLH, RAD51C, RGS4, RNASE1, RPIA,
SDC2, SERPINB2, SFN, SOX4, SPRR3, SQLE, STMN1, TCF21, TES, TMEM97, TPSAB1, TPSB2, TRIP13, TUBB, TUBB2A, TUBB3, TUBB4B, TUBB6, VCAN, VCP, VSNL1, ZWINT
